Organism: Homo sapiens
Source: Harmonizome dataset LINCS L1000 CMAP CRISPR Knockout Consensus Signatures
Set type: gene perturbation
Association: gene-gene associations by differential expression of gene A following perturbation of gene B
Measurement: gene expression by L1000 assay

Increased expression (250):
XPO7, KLK10, CEACAM6, KLK11, NFATC3, KRT14, TM4SF1, CRABP2, SIRT3, TRIM29, ADIRF, PEG10, CCN2, CYP4B1, CHST15, PBX3, NEBL, CDC42EP3, GPX2, PELI1, S100A2, CEACAM1, MAP7, BBOX1, DEFB1,
TLR4, DDAH1, JADE3, GSTP1, BGN, AOPEP, KRT5, TFPI2, SEC14L1, NEAT1, PTK2B, TNS3, RAB11FIP1, ZBED2, NOTCH1, SH3BP4, ERG, PAPSS2, SIK1, SWAP70, TTC39A, COL4A3, CLDN10, EHD3, CYFIP2,
FRMD4B, CYP2B6, AUTS2, FGFBP1, HOXC10, CTBP2, PERP, IPO13, SCNN1A, KLF5, ALDH3B1, KCNJ15, CBX1, SLC6A14, KCTD12, COL16A1, GAB2, PCDH9, SOCS2, WIPI1, KLK7, INHBA, EFHD1, MTUS1, FARP1,
WNK1, RHCG, DHCR24, FBXL7, FERMT1, CALML3, SERPINA1, SQLE, PLEKHM1, ZNF185, NAV2, LGALS4, EHF, MYO5C, TIMM22, ALDH8A1, RFTN1, COBLL1, AKR1C2, WDR7, FGFR3, AREG, FLRT3, MAL, RAPGEF5,
WASL, CHD4, PAN2, CA12, DYNLL1, SGCE, IGLL1, SLC34A2, KRT6A, EPS8L2, MID1, TNFRSF10B, AGTR1, BHLHE41, TXN, S100A14, SETBP1, PTGS2, TCTA, ARPP19, GPRC5A, H2BC5, SH3YL1, CYP27B1, PNN,
CEACAM5, KRT6B, AMOTL2, FAM120A, SPRR1B, TP53I3, KAZN, IGFBP5, CTNND1, ADGRF5, IL17RB, NSF, GNAI1, EGF, DPYSL2, CX3CL1, NCF1C, ESRP1, ATP8B1, MCTP2, TPPP3, ARHGEF7, SLC18A1, CREB3L2, CTSD,
AKR1C3, DTX4, CDH1, BHMT, TMEM131L, ACAA2, KRT16, PDGFD, EXT1, SIX1, AKR1C1, MICAL1, DNMBP, UBA1, RAB25, WARS1, UNC13B, EXPH5, KIF13B, NT5E, PTPRN2, IGFBP4, SLC27A2, KLF7, ELF3,
ITGBL1, CNOT4, SCPEP1, B4GALT5, OSBPL1A, DPEP1, MUC16, PCOLCE, KRT23, SLC16A5, NDRG1, SH3TC1, GAS6, FYN, FBN2, IGF1R, LRRC32, NEFM, MET, CYB5R2, AHNAK, MYO1B, PRODH, SPINK5, THY1,
HSD11B2, SFTPA2, PABPC4, LAMP5, BCAS1, HAO2, PPP1R13B, PLXND1, AK1, LAMB1, SPRR1A, E2F2, STS, ESRP2, NADSYN1, IQSEC1, KIAA0930, CTSZ, MYB, ALOX5, LRP2, RGCC, CALB1, STK38, CUL3,
PPP1R16B, UGT8, NOLC1, TMEM176B, ADGRL2, ACAT1, SERPINA5, IRAK1, HSPA1A, BTK, PRTN3, CIT, COL9A3, STAP2, HYAL1, HSPA9, UMOD, AEBP1, WNT5B, PXDN, DAPK1, SMCO4, GOT1, TFCP2L1, EIF6

Decreased expression (250):
DNAJA3 NIBAN1 CD36 JCHAIN EEF1A2 KLRB1 EIF5A PRKAR2B PRDX2 LTF CD48 C3 CHI3L2 C1S PLA2G2A CST3 C1R IL7R NELL2 LGALS13 COL4A5 CCNB1 IFI6 LXN TSPAN13
TMEM158 CHRDL1 CD2 SUB1 PRKACB NTS COL6A2 MMP1 ATF3 CA2 ARID4A TNFAIP8 METRN SPARCL1 ADIPOQ ADH1B BCHE GPX3 TNFSF10 MBOAT7 ITM2A FYB1 CD99 TNIK CEBPA
GYPC PDLIM3 BCL11B FABP6 SLC38A2 MT1M PIK3R1 HNRNPL DES NQO2 S100B MOCOS LTBP2 IKBKE CSRP3 ADA ELOVL5 SH3BGRL SPINK2 DLK1 SFRP1 SOD2 CCL5 SRC ADAMDEC1
ADAT1 BST2 FABP7 CD300A SERPINF1 CHI3L1 CD164 GFPT2 LGMN TMEM14B RRM2 CCNB1IP1 CDH3 PPBP ALDH1A2 IL6 SELL NDN GZMA NES WTAP ITK CPVL CARMIL1 WASHC4
ACTN1 SNX10 NRN1 OSTM1 MAD2L1 FBXO11 LYZ GLIPR1 LGALS1 TSC22D1 SCD5 GRIA2 EVI2A MYBL1 CD53 HACD1 AMD1 GNG12 RSL24D1 PPP1R1A CITED1 RAMP1 SLC30A5 GPX1 ZNF91
RPL36 HHEX TMX1 TFPI GPR65 NDFIP1 GTPBP8 FABP4 NPY1R RARRES1 DDOST SDF4 UAP1 AGT NUCKS1 CENPU STXBP2 NMU LYVE1 CNR1 SELENOF CNTN1 ITGB3 ACTB SLC16A1
GALNT7 CD163 CIDEC PLP1 CDKN2C RNF130 AKAP7 MPO HLA-DRA RBM3 SPON2 PIP4K2A GSDME PTPRM PPP1R2 HBB ACTN2 TCEAL9 GZMK ARHGAP15 S100A7 CXCL8 IL2RB MIS12 CNIH1
PLOD2 LRIG1 NCAM1 PMP22 SI MGAT4A RAD23B CRBN PLIN1 HSD11B1 BIRC5 ITGB1BP1 ERP29 TXNDC9 CA14 ARPC5 LOX RPA2 TXK CASP8 KRT19 MDK MS4A4A BNIP3 REEP1
SOX11 S100A8 STK17A EXOSC8 AMMECR1 BAG2 ATP2B4 PBX1 CFB APOB MREG ABCA8 A2M SLN APOBEC3B HSPA13 SLC30A10 CNIH3 MEX3D SNHG32 CHP1 TMOD1 HS2ST1 SLC5A6 ACTR6
IER2 IL13RA2 MMD CDC42SE1 LYRM4 NDUFS4 C6orf62 SCG5 ERAP1 ADGRL3 ERBIN IL24 PLIN2 LAPTM5 SYNM UBE2S PECR TMEM126B GSTO1 SORBS1 FBXO5 KLHDC3 DEK CTNNB1 MCUB

Gene set: PKD2L1
polycystic kidney disease 2-like 1. This gene encodes a member of the polycystin protein family. The encoded protein contains multiple transmembrane domains, and cytoplasmic N- and C-termini. The protein may be an integral membrane protein involved in cell-cell/matrix interactions. This protein functions as a calcium-regulated nonselective cation channel. Two transcript variants encoding different isoforms have been found for this gene. [provided by RefSeq, Dec 2011] (NCBI Entrez Gene Database, 9033)
Link: https://ncbi.nlm.nih.gov/gene/9033
